# BRD-A07614565_7969312_SKB_24.0_h_10.0_um

Organism: Homo sapiens
Source: Harmonizome dataset LINCS L1000 CMAP Signatures of Differentially Expressed Genes for Small Molecules
Set type: small molecule perturbation
Association: gene-small molecule associations by differential expression of gene following small molecule perturbation
Measurement: gene expression by L1000 assay

Increased expression (47):
CCND1, PFKP, SPAG4, ATF5, C1S, PIP, FAM162A, SERPING1, P4HA1, NEAT1, MAPT, P4HA2, GAL, GLA, DDIT4, CD24, NRN1, XPNPEP1, H1-0, AK4, ENO1, ISG15, ERO1A, MAFB, COL6A1,
ALDOC, GPI, MKNK2, IGFBP2, AKR1B10, MSX1, HILPDA, SLPI, STC1, BNIP3, CYP1B1, TWF2, IFI27, ENO2, CHPT1, ALDOA, CBR1, SLC16A1, GSN, BNIP3L, HMOX1, SLC16A3

Decreased expression (36):
- 1060P11.3
- AMIGO2 (adhesion molecule with Ig like domain 2)
- ARHGAP29 (Rho GTPase activating protein 29)
- ARMCX2 (armadillo repeat containing X-linked 2)
- AZGP1 (alpha-2-glycoprotein 1, zinc-binding)
- BTG2 (BTG anti-proliferation factor 2)
- CAV2 (caveolin 2)
- CCND2 (cyclin D2)
- CDC20 (cell division cycle 20)
- CDC42EP3 (CDC42 effector protein 3)
- CNN3 (calponin 3)
- COL5A2 (collagen type V alpha 2 chain)
- CRIM1 (cysteine rich transmembrane BMP regulator 1)
- DLC1 (DLC1 Rho GTPase activating protein)
- DOCK9 (dedicator of cytokinesis 9)
- EBNA1BP2 (EBNA1 binding protein 2)
- EFEMP1 (EGF-like fibulin extracellular matrix protein 1)
- LMO3 (LIM domain only 3)
- LPAR6 (lysophosphatidic acid receptor 6)
- LRRN3 (leucine rich repeat neuronal 3)
- LXN (latexin)
- MDFIC (MyoD family inhibitor domain containing)
- MYH10 (myosin heavy chain 10)
- PDZD2 (PDZ domain containing 2)
- PEG10 (paternally expressed 10)
- POSTN (periostin)
- PTN (pleiotrophin)
- ROBO1 (roundabout guidance receptor 1)
- S100A8 (S100 calcium binding protein A8)
- SLC4A4 (solute carrier family 4 member 4)
- SLC7A7 (solute carrier family 7 member 7)
- STON1 (stonin 1)
- SULF1 (sulfatase 1)
- TMEM97 (transmembrane protein 97)
- TSPAN12 (tetraspanin 12)
- YWHAE (tyrosine 3-monooxygenase/tryptophan 5-monooxygenase activation protein epsilon)
